# LJP006 MCF7 24H-AT-7519-10

Organism: Homo sapiens
Source: Enrichr library LINCS L1000 Chem Pert
Set type: genes differentially expressed after treatment with a drug or compound
Resource: https://clue.io/

Up-regulated or higher (89):
ABHD14A, ADD3, AKR1B1, ANKRD36B, ANXA1, AOC1, APOC2, AXL, BCHE, C1S, CD302, CD81, CFI, COL1A2, COL3A1, COLEC12, CP, CX3CR1, CYBB, DKK3, ECHDC2, EGR1, FABP5, FOLR1, FOXF1,
FOXO4, FRY, FYB1, GAA, GLI2, GNG11, GPM6A, GPX1, GSTP1, GUSBP3, HBE1, HCLS1, HLA-B, HLA-C, HNRNPL, IFITM1, IFITM3, IGFBP2, IGFBP3, IL6ST, ITM2A, KCNJ2, KCNMA1, LDHB, LOC100272216,
LYN, MAOA, MAP1B, MET, MSN, MSX1, MXRA7, NDUFB2, NECTIN3, NMU, NOS3, NTS, PLAT, PRAME, PSMB8, PSMB9, PSPH, PTCH1, PTGS1, PTN, RAMP1, SATB2, SDHAF3, SF1, SLC1A3,
SLC35G2, SMYD3, SPARC, STC1, SYNGR3, TBC1D9B, TFPI, TFPI2, TIMP3, TSPAN7, TYROBP, UQCR11, WFDC2, WNT5A

Down-regulated or lower (56):
ARMCX2 ARPP19 ATP1B1 CALML5 CCNB2 CD24 CDC42EP3 CSTF1 CTBP2 CYP1B1 DKK1 DNAJA1 DNAJB1 GATA3 GCH1 GLOD4 GRWD1 HSPA1A HSPA6 HSPA8 HSPH1 JCHAIN KRT23 KRT7 LTF
MELK MGP MSMB NET1 NOL11 NRIP1 PCNA RAE1 RNPS1 S100P SEMA3C SERPINB5 SFN SOX4 TACSTD2 TBL1XR1 TCN1 TFAP2C TFF1 TIMM9 TOB1 TSPYL5 TUBD1 TXLNA USP1
USP22 USP7 WASHC4 XBP1 ZFP36L2 ZNF217
